Organism: Homo sapiens
Source: Harmonizome dataset LINCS L1000 CMAP Signatures of Differentially Expressed Genes for Small Molecules
Set type: small molecule perturbation
Association: gene-small molecule associations by differential expression of gene following small molecule perturbation
Measurement: gene expression by L1000 assay

Increased expression (51):
- 1060P11.3
- ANPEP (alanyl aminopeptidase, membrane)
- APOC1 (apolipoprotein C1)
- APOE (apolipoprotein E)
- AZU1 (azurocidin 1)
- BEX1 (brain expressed X-linked 1)
- CALM3 (calmodulin 3)
- CCL2 (C-C motif chemokine ligand 2)
- CDKN1A (cyclin dependent kinase inhibitor 1A)
- CEACAM6 (CEA cell adhesion molecule 6)
- CLDN18 (claudin 18)
- CRABP2 (cellular retinoic acid binding protein 2)
- CRYAB (crystallin alpha B)
- CTBP1 (C-terminal binding protein 1)
- EDN1 (endothelin 1)
- EFEMP2 (EGF-like fibulin extracellular matrix protein 2)
- EFNB2 (ephrin B2)
- EIF5A (eukaryotic translation initiation factor 5A)
- F3 (coagulation factor III, tissue factor)
- FBLN5 (fibulin 5)
- FBN2 (fibrillin 2)
- GABRP (gamma-aminobutyric acid type A receptor subunit pi)
- GADD45B (growth arrest and DNA damage inducible beta)
- GARRE1 (granule associated Rac and RHOG effector 1)
- GAS6 (growth arrest specific 6)
- GRN (granulin precursor)
- H1-10 (H1.10 linker histone)
- IDH2 (isocitrate dehydrogenase (NADP(+)) 2)
- IER5 (immediate early response 5)
- ITGA6 (integrin subunit alpha 6)
- KLF6 (KLF transcription factor 6)
- LAPTM5 (lysosomal protein transmembrane 5)
- LCN2 (lipocalin 2)
- MAFF (MAF bZIP transcription factor F)
- MDK (midkine)
- MME (membrane metalloendopeptidase)
- MYC (MYC proto-oncogene, bHLH transcription factor)
- OGFOD3 (2-oxoglutarate and iron dependent oxygenase domain containing 3)
- PTX3 (pentraxin 3)
- PXDN (peroxidasin)
- RAB4A (RAB4A, member RAS oncogene family)
- S100A8 (S100 calcium binding protein A8)
- SAT1 (spermidine/spermine N1-acetyltransferase 1)
- SERPINA3 (serpin family A member 3)
- SFRP1 (secreted frizzled related protein 1)
- SULF1 (sulfatase 1)
- TM4SF1 (transmembrane 4 L six family member 1)
- TSPAN5 (tetraspanin 5)
- TYROBP (transmembrane immune signaling adaptor TYROBP)
- VNN1 (vanin 1)
- ZSCAN18 (zinc finger and SCAN domain containing 18)

Decreased expression (51):
ABAT, ADGRG1, AKR1C3, ALDOC, BCAT1, BMP7, BNIP3, CFH, CHST15, CLU, CTH, CTSC, DDIT4, DNAJC12, EIF4B, ENO1, ENPP1, FAH, HILPDA, HK2, HMOX1, IDH1, ITPR1, LOC100505650, MAN1A1,
MLLT11, OAT, PAPSS2, PAX8, PGAM1, PGK1, PGM1, PHGDH, PLOD2, PLTP, PRKAR2B, PSAT1, QPRT, RBM47, SAP30, SCARB1, SHMT2, SLC39A14, SORD, SPON1, STC1, THAP11, TLR4, TNC, TPI1,
VEGFA

Gene list: BRD-A79768653_sirolimus_HA1E_24_h_0.04_um
